Organism: Homo sapiens
Source: Harmonizome dataset CM4AI KOLF21J CRISPRi Gene Perturbation Atlas
Set type: gene perturbation
Association: gene-gene perturbation associations by differential expression of gene A following perturbation of gene B
Measurement: gene expression by RNA-seq

Increased expression (220):
CPNE5, ZEB2, ZFP57, FOXA2, BTLA, OR2B6, TBX15, RRAD, SLC25A45, CACNA1F, TRIM10, SPINK4, SLC46A1, TBX20, LOX, ZNF285, MYBPHL, FGF23, ENAM, SLC5A8, TREM2, ADGRE3, CIITA, SFXN3, MFAP5,
PRDM16, PTGS2, MYO16, RSPH1, LVRN, RXRB, HIC1, IL18R1, UBASH3A, CORO6, B3GNT8, OXT, ZNF230, UNC45B, RFPL2, HCST, TDRD9, GMFG, CRIP1, C8orf74, NPIPA8, GAD1, ATP13A4, H4C14, UNC93A,
AVPR1B, TRAPPC3L, ALX1, FMO1, SMLR1, TMPRSS7, BDKRB2, RAB36, GBP2, EIF2S3B, MISP3, H3C14, SEPTIN12, ALKAL1, TRARG1, GK3, EOLA1, ATP23, DERPC, ANGPTL8, ARMCX5-GPRASP2, MAGIX, BHLHE41, MEOX2, PEX12,
TNFRSF1B, TNFRSF19, TEX101, ZBTB16, KLHL31, CCDC81, TMEM229A, CXCL14, SIM2, C1orf162, HNRNPCL1, CNTN6, LTF, PRG4, ZAR1L, ARHGAP15, VCX3A, ALG10B, RUNX3, SOX21, DNAJB13, CDHR5, KLF2, PRM1, GOLGA6A,
C11orf16, SPINK9, CD52, PSKH2, MAB21L1, GCOM1, CXCR6, AQP3, CSF2RB, CLIC3, RFPL1, SHOX2, OR56A4, EDN2, EDN3, CSTA, TNR, GABRR1, RANBP3L, DMRT3, DMRT2, CDH17, DLX3, DLX5, CLEC4A,
LRRC25, SUPV3L1, CITED1, CAMSAP1, PRR35, KLK6, TTC9B, C2CD4D, PCDHGA7, CRHR2, BCO1, IL40, CDK20, DCDC2B, TEX11, RIIAD1, GAGE10, STOML3, CARD9, OR4M2, NKPD1, GABRG1, POU3F4, PTPN7, SP100,
ACTR3C, FOXP3, TMPRSS13, SLC51B, CD86, FITM1, HIGD1C, TMIGD3, PITX2, KCNK4, ZNF804B, STAP1, TMEM74B, DYTN, CMTM5, PRSS55, RTN4RL1, MMRN2, TWIST1, EZH1, NTSR1, LRRC74A, NEK7, SMOC1, ZNF284,
SCARF2, TCL1A, AGBL2, AIF1L, GTF3C1, S100PBP, MASP1, PDXDC1, MYCT1, CGAS, EPHA3, API5, LACTB2, SPATS1, KXD1, RNASET2, NCKAP5L, NME2, ATXN10, SF3B2, GSTZ1, PMAIP1, SCG5, ADAMTS3, TLCD5,
MTRF1, IFT81, METTL27, ZNF280B, TMEM127, TRMT10C, KDM6A, TMEM144, TMEM263, SCFD1, THBS4, CAVIN3, BMP7, DMWD, SNAPC3, TMEM38B, TUSC2, TZMP1, SEC61G, PFDN2

Decreased expression (101):
- LRRC63 (leucine rich repeat containing 63)
- NPY5R (neuropeptide Y receptor Y5)
- KCNJ10 (potassium inwardly rectifying channel subfamily J member 10)
- EFNA1 (ephrin A1)
- LRG1 (leucine rich alpha-2-glycoprotein 1)
- PRSS53 (serine protease 53)
- COL11A2 (collagen type XI alpha 2 chain)
- ACTG2 (actin gamma 2, smooth muscle)
- ADGRE5 (adhesion G protein-coupled receptor E5)
- CTRL (chymotrypsin like)
- TK2 (thymidine kinase 2)
- CYP3A43 (cytochrome P450 family 3 subfamily A member 43)
- NAGS (N-acetylglutamate synthase)
- FAM216B (family with sequence similarity 216 member B)
- BMP1 (bone morphogenetic protein 1)
- TMEM82 (transmembrane protein 82)
- MYL5 (myosin light chain 5)
- GLRA3 (glycine receptor alpha 3)
- GNAT2 (G protein subunit alpha transducin 2)
- NPY (neuropeptide Y)
- CUBN (cubilin)
- UQCRHL (ubiquinol-cytochrome c reductase hinge protein like)
- CERS3 (ceramide synthase 3)
- RABGAP1 (RAB GTPase activating protein 1)
- ABCB5 (ATP binding cassette subfamily B member 5)
- MXRA7 (matrix remodeling associated 7)
- AMH (anti-Mullerian hormone)
- ZNF750 (zinc finger protein 750)
- PLD6 (phospholipase D family member 6)
- TMEM196 (transmembrane protein 196)
- GPHA2 (glycoprotein hormone subunit alpha 2)
- NBPF20 (NBPF member 20)
- OTOA (otoancorin)
- ABCB9 (ATP binding cassette subfamily B member 9)
- KLK7 (kallikrein related peptidase 7)
- FBXL22 (F-box and leucine rich repeat protein 22)
- CD70 (CD70 molecule)
- OSCAR (osteoclast associated Ig-like receptor)
- CLDN23 (claudin 23)
- INHBC (inhibin subunit beta C)
- TADA1 (transcriptional adaptor 1)
- FXN (frataxin)
- ZNF93 (zinc finger protein 93)
- C2orf15 (chromosome 2 open reading frame 15)
- CNTNAP5 (contactin associated protein family member 5)
- TRO (trophinin)
- ERCC6L2 (ERCC excision repair 6 like 2)
- SLC25A35 (solute carrier family 25 member 35)
- TINCR (TINCR ubiquitin domain containing)
- ATXN2 (ataxin 2)
- ZNF165 (zinc finger protein 165)
- UTP15 (UTP15 small subunit processome component)
- MTFR1 (mitochondrial fission regulator 1)
- ELAVL1 (ELAV like RNA binding protein 1)
- HINT2 (histidine triad nucleotide binding protein 2)
- PLPP3 (phospholipid phosphatase 3)
- ABLIM2 (actin binding LIM protein family member 2)
- ACBD4 (acyl-CoA binding domain containing 4)
- TLK1 (tousled like kinase 1)
- PDE6B (phosphodiesterase 6B)
- CNFN (cornifelin)
- MMP14 (matrix metallopeptidase 14)
- C4orf46 (chromosome 4 open reading frame 46)
- GMPS (guanosine monophosphate synthase)
- LMO7 (LIM domain 7)
- DENND5B (DENN domain containing 5B)
- KDM4C (lysine demethylase 4C)
- AUNIP (aurora kinase A and ninein interacting protein)
- RAD21 (RAD21 cohesin complex component)
- HTR1A (5-hydroxytryptamine receptor 1A)
- PRSS3 (serine protease 3)
- FLT3 (fms related receptor tyrosine kinase 3)
- NAT10 (N-acetyltransferase 10)
- SRRT (serrate, RNA effector molecule)
- NEGR1 (neuronal growth regulator 1)
- DHX37 (DEAH-box helicase 37)
- TRIM36 (tripartite motif containing 36)
- CLCN4 (Cl-/H+ antiporter 4)
- MRPL58 (mitochondrial ribosomal protein L58)
- MRPL48 (mitochondrial ribosomal protein L48)
- WARS1 (tryptophanyl-tRNA synthetase 1)
- PRRC2B (proline rich coiled-coil 2B)
- H3C4 (H3 clustered histone 4)
- CRYAB (crystallin alpha B)
- FA2H (fatty acid 2-hydroxylase)
- NECAB3 (N-terminal EF-hand calcium binding protein 3)
- ELMO2 (engulfment and cell motility 2)
- MED20 (mediator complex subunit 20)
- STIL (STIL centriolar assembly protein)
- ARHGEF26 (Rho guanine nucleotide exchange factor 26)
- SLC39A10 (solute carrier family 39 member 10)
- DBNDD1 (dysbindin domain containing 1)
- SOS1 (SOS Ras/Rac guanine nucleotide exchange factor 1)
- ZMAT3 (zinc finger matrin-type 3)
- SPATS2L (spermatogenesis associated serine rich 2 like)
- PPFIA3 (PPFI scaffold protein A3)
- SLC18B1 (solute carrier family 18 member B1)
- CENPC (centromere protein C)
- MED31 (mediator complex subunit 31)
- MYO5B (myosin VB)
- COX5A (cytochrome c oxidase subunit 5A)

Gene list: NACAD
NAC alpha domain containing.  (NCBI Entrez Gene Database, 23148)
